Organism: Rattus norvegicus
Source: Enrichr library TG GATES 2020
Set type: genes differentially expressed in rat or human cells and tissues after a compound
Resource: https://toxico.nibiohn.go.jp/english/

Genes (63):
Abcb1a, Abcg5, Abcg8, Ablim3, Acaca, Acly, Acsm2, Acsm3, Adipor2, Akr7a3, Anp32a, Arhgef37, Arrdc3, C18h18orf54, Clic2, Crem, Csrp1, Cyp1a1, Cyp1a2, Elovl6, Enpp5, Epb41, Ephx1, Fasn, Gbp7,
Gclc, GM4961, Gsta3, Hamp, Hes6, Hsph1, Inhba, Krt10, LOC102546784, Mmd2, Mtmr7, Net1, Noct, Nqo1, Nr1d2, Olr59, PABR2, Pklr, Pla2g12a, Rad23b, Rin2, Rnf125, Rpp38, Rt1-ec2, Scd,
Slc17a3, Slc2a5, Snrnp48, Ssx2ip, St6galnac3, Swi5, Syt12, Thrsp, Tmed9, Tom1l2, Ugt2b1, Ugt2b7, Zfp62

Gene set: 24hr propranolol
